Organism: Homo sapiens
Source: Harmonizome dataset Tahoe Therapeutics Tahoe 100M Perturbation Atlas
Set type: drug perturbation
Association: gene-drug perturbation associations by differential expression of gene following drug perturbation
Measurement: gene expression by RNA-seq

Increased expression (100):
HSP90AB1, HIF1A, OGA, HSPA5, TSC22D2, CCNL1, NPM1, HSP90B1, NAMPT, XPO1, KDM3A, ERO1A, ECT2, TRA2A, UGCG, ZFAND3, KRT17, ARRDC3, ANLN, TFG, VAPA, NRIP1, ITGB1, RBM39, ATP13A3,
MATR3, SREK1, CHD1, PTK2, RAD21, NAV2, RIOK3, RLF, ZNF292, PPP2R2A, CLINT1, PTPN14, GOLGA4, RYK, ERRFI1, CALR, TMEM123, LDHA, CD47, LRRC1, FNBP1L, USP3, TMF1, TOP2A, TM9SF3,
DYRK1A, OSBPL3, NEK7, PGK1, MAL2, DHX15, MIS18BP1, ADAM9, ELF2, SLC25A36, MAP3K2, NCKAP1, FAR1, BHLHE40, TRIM33, ANKRD11, HMGB2, UBQLN1, EIF4A2, FXR1, ACSL3, PJA2, YTHDC1, MTF2, MED13L,
EPS8, PDS5B, PRRC2C, GRID1, PHC3, DENND4C, NDUFV2, RNF145, PALS2, UBR5, RB1CC1, EIF3A, RBPJ, ATL2, MARCHF6, SERINC1, PPP3R1, PPP1CB, NPEPPS, BTAF1, PUM2, CENPF, SNX4, ATP6V1A, CANX

Decreased expression (100):
- LMO7 (LIM domain 7)
- INTS6 (integrator complex subunit 6)
- MUC4 (mucin 4, cell surface associated)
- LAMA4 (laminin subunit alpha 4)
- HMGA1 (high mobility group AT-hook 1)
- MUC16 (mucin 16, cell surface associated)
- RNF213 (ring finger protein 213)
- ZSWIM6 (zinc finger SWIM-type containing 6)
- PLSCR1 (phospholipid scramblase 1)
- ANXA2 (annexin A2)
- HERC4 (HECT and RLD domain containing E3 ubiquitin protein ligase 4)
- FN1 (fibronectin 1)
- EGFR (epidermal growth factor receptor)
- PARP14 (poly(ADP-ribose) polymerase family member 14)
- C3 (complement C3)
- PDLIM5 (PDZ and LIM domain 5)
- ZBTB20 (zinc finger and BTB domain containing 20)
- SVIL (supervillin)
- VCL (vinculin)
- ACTG1 (actin gamma 1)
- INPP4B (inositol polyphosphate-4-phosphatase type II B)
- MAML2 (mastermind like transcriptional coactivator 2)
- MYO1E (myosin IE)
- GAPDH (glyceraldehyde-3-phosphate dehydrogenase)
- HDAC9 (histone deacetylase 9)
- MT2A (metallothionein 2A)
- TMSB10 (thymosin beta 10)
- EGR1 (early growth response 1)
- SYT14 (synaptotagmin 14)
- CD44 (CD44 molecule (IN blood group))
- RPL35A (ribosomal protein L35a)
- AGAP1 (ArfGAP with GTPase domain, ankyrin repeat and PH domain 1)
- ITGA2 (integrin subunit alpha 2)
- RPS6 (ribosomal protein S6)
- TJP1 (tight junction protein 1)
- IGFBP3 (insulin like growth factor binding protein 3)
- MX1 (MX dynamin like GTPase 1)
- ETV6 (ETS variant transcription factor 6)
- RIGI (RNA sensor RIG-I)
- OSMR (oncostatin M receptor)
- ITGA3 (integrin subunit alpha 3)
- TPM4 (tropomyosin 4)
- HIVEP2 (HIVEP zinc finger 2)
- PTPRK (protein tyrosine phosphatase receptor type K)
- F3 (coagulation factor III, tissue factor)
- RPS19 (ribosomal protein S19)
- POTEF (POTE ankyrin domain family member F)
- MAP3K13 (mitogen-activated protein kinase kinase kinase 13)
- PATJ (PATJ crumbs cell polarity complex component)
- ERBIN (erbb2 interacting protein)
- TGM2 (transglutaminase 2)
- PABPC1 (poly(A) binding protein cytoplasmic 1)
- N4BP2L2 (NEDD4 binding protein 2 like 2)
- RPS8 (ribosomal protein S8)
- MX2 (MX dynamin like GTPase 2)
- TIMP2 (TIMP metallopeptidase inhibitor 2)
- LPP (LIM domain containing preferred translocation partner in lipoma)
- RUNX1 (RUNX family transcription factor 1)
- NDRG1 (N-myc downstream regulated 1)
- SP100 (SP100 nuclear body protein)
- CASK (calcium/calmodulin dependent serine protein kinase)
- RCOR1 (REST corepressor 1)
- DCBLD2 (discoidin, CUB and LCCL domain containing 2)
- C6orf132 (chromosome 6 open reading frame 132)
- RAB7A (RAB7A, member RAS oncogene family)
- HMGA2 (high mobility group AT-hook 2)
- HNRNPC (heterogeneous nuclear ribonucleoprotein C)
- RAD51B (RAD51 paralog B)
- ARIH1 (ariadne RBR E3 ubiquitin protein ligase 1)
- ASPH (aspartate beta-hydroxylase)
- BACE2 (beta-secretase 2)
- SH3KBP1 (SH3 domain containing kinase binding protein 1)
- ARHGEF3 (Rho guanine nucleotide exchange factor 3)
- EFNA5 (ephrin A5)
- SEMA3A (semaphorin 3A)
- ACTN4 (actinin alpha 4)
- LAMC2 (laminin subunit gamma 2)
- EFNB2 (ephrin B2)
- RPS3 (ribosomal protein S3)
- GOLGB1 (golgin B1)
- SEPTIN9 (septin 9)
- MELTF (melanotransferrin)
- IFI44L (interferon induced protein 44 like)
- GULP1 (GULP PTB domain containing engulfment adaptor 1)
- FUT8 (fucosyltransferase 8)
- SLCO3A1 (solute carrier organic anion transporter family member 3A1)
- EIF2AK2 (eukaryotic translation initiation factor 2 alpha kinase 2)
- EXT1 (exostosin glycosyltransferase 1)
- JUP (junction plakoglobin)
- EHBP1 (EH domain binding protein 1)
- ZC3HAV1 (zinc finger CCCH-type containing, antiviral 1)
- RACK1 (receptor for activated C kinase 1)
- SLC12A2 (solute carrier family 12 member 2)
- EMP1 (epithelial membrane protein 1)
- SAMD4A (sterile alpha motif domain containing 4A)
- RPL37A (ribosomal protein L37a)
- ADAMTS9 (ADAM metallopeptidase with thrombospondin type 1 motif 9)
- CSNK1A1 (casein kinase 1 alpha 1)
- NABP1 (nucleic acid binding protein 1)
- PKM (pyruvate kinase M1/2)

Gene set: Bosentan (hydrate)_Panc 03.27
Bosentan (hydrate) perturbation in Panc 03.27 cell line (Tahoe Therapeutics)
